Gene list: LJP005 BT20 24H-PF-477736-3.33
Species: Homo sapiens
Database: Enrichr library LINCS L1000 Chem Pert
Set type: genes differentially expressed after treatment with a drug or compound
Resource: https://clue.io/

Up-regulated or higher (26):
- CXADR (CXADR cell adhesion molecule)
- ID3 (inhibitor of DNA binding 3)
- SYBU (syntabulin)
- CDKN1A (cyclin dependent kinase inhibitor 1A)
- H2BC5 (H2B clustered histone 5)
- PEG3 (paternally expressed 3)
- H1-2 (H1.2 linker histone, cluster member)
- GADD45A (growth arrest and DNA damage inducible alpha)
- NNMT (nicotinamide N-methyltransferase)
- H2AC6 (H2A clustered histone 6)
- BTG3 (BTG anti-proliferation factor 3)
- NPTX2 (neuronal pentraxin 2)
- SIK1 (salt inducible kinase 1)
- PDE10A (phosphodiesterase 10A)
- JUNB (JunB proto-oncogene, AP-1 transcription factor subunit)
- H2BC21 (H2B clustered histone 21)
- TCFL5 (transcription factor like 5)
- TESC (tescalcin)
- P3H2 (prolyl 3-hydroxylase 2)
- HMGCS2 (3-hydroxy-3-methylglutaryl-CoA synthase 2)
- CIRBP (cold inducible RNA binding protein)
- H2BC12 (H2B clustered histone 12)
- GADD45B (growth arrest and DNA damage inducible beta)
- DLK1 (delta like non-canonical Notch ligand 1)
- H2BC12L (H2B clustered histone 12 like)
- GDF15 (growth differentiation factor 15)

Down-regulated or lower (26):
ACP5, AKAP7, AKR1C3, ALDH1A2, ANPEP, CDC20, CES1, CLDN3, DYNLT1, GABRP, HEBP2, IGKC, IGKV4-1, IGLJ3, IGLV2-23, JCHAIN, LYZ, MANSC1, MYBL1, NFIB, NRIP1, OLFM4, PIK3R1, TBC1D9, TPM1,
TUBA1A
